Organism: Homo sapiens
Source: Enrichr library LINCS L1000 Chem Pert Consensus Sigs
Set type: genes differentially expressed after treatment with a drug or compound
Resource: https://maayanlab.cloud/sigcom-lincs/#/Download

Up-regulated or higher (243):
ABCG2, ABLIM1, ACOT9, ADD3, ADGRG2, ADGRG6, ADIRF, AK4, AMD1, ANPEP, APOA1, AQP1, ARMCX1, ASPM, ASRGL1, ATG3, ATP5MG, ATP8B1, BBOX1, BEX1, BHLHE41, BICD1, BMP4, C1QBP, CA2,
CALML5, CAPRIN1, CCNB1, CCNF, CD200, CDC20, CDC42, CDH2, CDKN1B, CDKN2C, CFAP20, CGRRF1, CHGB, CHMP2B, CHST15, CLU, COX7A2, CRABP1, CRABP2, CRBN, CREB1, CRIP1, CRYAB, CSE1L, CX3CL1,
CX3CR1, CXCL12, CXCL14, CXCL5, CXCL6, CYB5R2, CYP3A5, DAXX, DCLK1, DCX, DHRS2, DLGAP5, DMAC2L, DNMT3B, DOK5, DPP4, DPYSL2, EDN3, EGR2, EIF1AX, ENO1, ENOPH1, ENPP1, F2RL1, FABP4,
FABP5, FABP7, FAM13B, FBXO11, FCGBP, FRMD4B, FRZB, GAL, GAP43, GATM, GJA1, GLDC, GNG4, GOLGA8A, GOLGA8H, GPM6B, GPRC5B, GTPBP8, GUCY1A1, GULP1, HAPLN1, HAT1, HAUS2, HELLS, HMGB2,
HSPA1A, HSPA8, HTATIP2, ID4, IFRD2, IL17RB, JAM2, JPT1, KIF14, KIF15, KIF1A, KPNA2, KRT14, L1CAM, L1TD1, LGALS4, LIN28A, LIPT1, LRRN3, LXN, MAB21L2, MAP7, MATN2, MBP, METRN,
MRPS16, MSX1, MT1E, NAE1, NANOG, NAP1L1, NAP1L2, NAP1L3, NDFIP1, NEFH, NEFM, NES, NFASC, NLGN4X, NME1, NNMT, NPIPB3, NPY1R, NRCAM, NSG1, NSL1, NUP85, OPHN1, PBK, PCSK1,
PEG3, PGAM1, PHLDA1, PIK3C2B, PLA2G2A, PLIN2, PLK1, PLP1, PLPBP, PLSCR4, PMP2, PMS1, PNO1, POLE2, POLG2, PON2, PON3, PPA1, PPP2R2B, PRIM1, PRKACB, PRR11, PSIP1, PSMD2, PTGIS,
PUF60, PWP1, RAB11FIP1, RBM34, ROPN1B, RPA3, RPP40, RPS26, RUFY3, S100A10, SCG2, SCG3, SCG5, SCGB2A2, SCN3A, SCRG1, SELE, SEMA6A, SFPQ, SHQ1, SLC2A5, SLC35A5, SLC38A1, SMC1A, SNAP25,
SNRPG, SNX10, SOX10, SPINK2, SPON1, SPP1, SSR3, SST, STK10, STMN2, SYNM, TAC1, TARP, TCF7, TFPI, THBS2, TM4SF1, TM4SF20, TM4SF4, TMEM14A, TMEM47, TNFAIP6, TOR1A, TRAF5, TRIM36,
TTC27, TTK, TTYH1, TUBB2B, TXNDC9, TYRP1, UGT2A3, UGT2B28, VAMP8, VPS35, XPO7, ZBTB20, ZFP36L2, ZNF329, ZNF544, ZNF586, ZNF721, ZW10

Down-regulated or lower (248):
AAMDC, ABCC4, ABCG1, ADCY9, ADH7, ADRB2, AGR2, AKAP9, AKR1B1, AKR1C2, AKR1C3, ALDH3A1, ALDH3A2, ALDH3B1, ANXA3, APBB2, APOD, APOE, ARAP1, BASP1, BCL2L2, BCL7A, BIK, BPIFA1, C1QA,
C4BPA, CA12, CCDC69, CCL5, CCN2, CD163, CD48, CD55, CD9, CEACAM5, CELSR1, CES1, CHST2, CIT, CLCA2, CLEC5A, CLNS1A, COL4A5, COL7A1, CPA3, CRISP3, CRKL, CRNN, CST1, CST4,
CST7, CTSB, CTSL, CUX1, CXCL13, CXCL2, CXCL9, CYFIP2, CYP4B1, CYP4F3, DDAH1, DDX3Y, DHCR24, DHCR7, DLC1, DNMBP, DVL1, DYNLT1, E2F2, EIF1AY, EIF2AK3, EPHX1, EPS8, EXPH5, F3,
FAM13A, FAM50A, FAP, FBLN1, FLNA, FOSL2, FOXF1, FUCA1, FXYD3, GADD45A, GCLC, GDF15, GEM, GLUL, GNAI1, GNE, GPNMB, GPRC5A, GREM1, GSPT1, GSTP1, GTF2IRD1, GTPBP1, HCFC1R1, HLA-DPA1,
HLA-DPB1, HLA-DQA1, HMGCL, HMOX1, HPN, HPSE, HSPG2, IDO1, IFI30, IFI44L, IGFBP2, IGFBP5, IL7R, INHBA, INPPL1, IPO13, IRS1, ITPR3, JCHAIN, JUP, KCNJ15, KDM5D, KLHDC10, KLK11, KRT13,
KRT15, LAMB1, LAP3, LARP6, LBH, LCN2, LIMCH1, LMO4, LRP5, LSS, LTBP1, LTF, MACROD1, MAGEA3, MAGEA6, MAOA, MCF2L, MEIS2, MICAL2, MLPH, MMP1, MSLN, MSMB, MUC5B, MYBPC2,
MYH9, NELL2, NEO1, NKG7, NKX3-1, NOS3, NUMA1, NUPR1, NVL, NXN, PAK1, PBX2, PDGFC, PER1, PFKM, PGC, PIEZO1, PIK3CA, PIK3R3, PLD3, PLXNB2, PMM1, PNKP, POMZP3, POU2AF1,
PRAME, PRG2, PRKAR2B, PRSS8, PTP4A3, PXN, RBCK1, RERE, RETREG1, RPS4Y1, RRAD, S100A12, S100A8, S100A9, SCGB1A1, SCNN1A, SELENBP1, SEMA3C, SETBP1, SFRP1, SFTPA2, SFTPB, SFTPD, SH3BP4, SIK1,
SIM2, SLC19A2, SLC25A14, SLC7A11, SLC7A8, SLIT2, SMAD7, SMG7, SMTN, SMYD2, SOCS1, SORBS2, SQLE, STAP1, STC1, STUB1, SYBU, TACC2, TACSTD2, TBC1D4, TBC1D9, TFF3, TGFA, TGFB1, TGFBI,
TGM2, TM9SF3, TMEM158, TMPRSS3, TMPRSS4, TNNC1, TNS2, TPPP3, TPSAB1, TPSB2, TRPM4, TSC2, TSPAN4, TTC3, UAP1, UCP2, UPF1, UPK1B, VEGFA, VLDLR, VTCN1, ZBTB16, ZBTB18

Gene list: Letrozole
